Organism: Homo sapiens
Source: Enrichr library LINCS L1000 Chem Pert Consensus Sigs
Set type: genes differentially expressed after treatment with a drug or compound
Resource: https://maayanlab.cloud/sigcom-lincs/#/Download

Up-regulated or higher (246):
THBD BBC3 CDC42 ALCAM INHBB MEIS2 HBB MECOM WEE1 SERPINB1 SAP30 WWTR1 EPS8 MVP TMEM140 APOC2 LCP1 DHRS3 CTSH CA2 PGC UGCG ELN TESK1 PLXNB2
AKR1B10 SERPINA3 HSPG2 PRG2 TGFA ANXA3 ADGRF5 ZEB1 POLR2I EMCN AQP1 SULT1A1 GDF15 WSB1 RNASE1 CXCL10 ITIH2 OSBPL1A CDA COL15A1 TPSAB1 FRZB ABCC1 FOSB ENPP2
UBE2C KLHL23 CITED2 CEACAM1 NRP1 NR2F1 MDFIC MAP4K4 LYZ AKR1C3 GLRX2 CASP10 SPATS2L NPEPL1 SPAG5 FTH1 PDE8A ARHGEF3 CXCL12 NFATC3 NT5E ANXA4 ADIPOQ CDKN2C CEACAM6
APPBP2 LGALS2 SLAMF7 SCD STK39 AHR AKR1C1 TXN TPP1 AOC3 CXCL9 AKR1C2 NFKBIB FST CTNND1 HIF1A RAPGEF5 TOM1L1 SERPINA1 PCK1 MAMLD1 SUPV3L1 APOH VWF ARHGDIB
CCL5 TFPI TPSB2 SEMA3G MYO6 FOLR1 FABP5 LAMP3 CAMK2N1 EFHD1 FGB TLK1 CST7 ADGRE5 CLEC3B SRGN NR2F2 OSR2 ACKR3 CCN2 ENOPH1 FAM171A1 FABP4 CRYBG3 CAV2
PRKCD PRKAR2B A1CF ATP2A3 TNFSF10 ADIRF CFH GHR MYOF USP6NL CPM MGAM ABCA5 LAP3 MYCN MALL MDK MGLL TM4SF1 EZR PKP4 GPD1 COL4A5 ADH1B ARL4C
AOPEP CRISP3 SNX10 RARRES2 PLIN2 PHLDA1 STOM EDN1 SGCE DLC1 AFP TMC5 CSF1 IL15RA RBP1 MAGEH1 RHOBTB1 ORM1 GOLT1B LITAF C1QA RCAN2 NEDD9 AMBP FCER1G
MAF TBC1D9 GALC PALMD DRAM1 ITIH3 LMCD1 AHSG NSD2 UBQLN2 CAV1 RBP4 DPP4 SLC6A3 TF CTSG RRS1 PCGF2 DUSP11 C2 CNN3 AGTR1 APOB SNX7 SEMA3B
LGALS3BP SELENOP XCL1 HOXB7 SOX9 APOA2 TFR2 FGF13 SMYD2 ITGAE PTGER3 F2 AZU1 CYB5A MYO1B RELN FXYD2 VAMP8 RFK CHST15 ZZEF1 AKAP12 AMPD3 ALDH1A1 RGCC
COCH IL1R1 ELANE SMAD3 TGM2 ARG1 ZCCHC2 DHCR24 USP48 PDIA5 GIMAP6 CRLF1 PRSS21 TOR1A COL1A2 APOA1 GPX3 PCNA TGFB1 IGFBP5 MGP

Down-regulated or lower (243):
ACSBG1, ADA, ADAM28, ADAMTS1, ADCY2, ADGRG2, ADO, AK5, AKAP7, AP2M1, ARHGEF40, ARPP21, ASS1, BACH2, BCHE, BCL2L13, BUD23, C1QTNF3, CACNB2, CAMKK2, CAPG, CCDC47, CCNB1, CCS, CD81,
CEP170B, CHAC1, CHN1, CHST7, CLDN10, CLIC4, CLNS1A, COL10A1, COL11A1, COL5A2, COMP, COPS7A, COQ8A, COX4I1, CRKL, CSPG5, CTH, CTSB, CTSO, CX3CR1, DEFA5, DEFA6, DIPK1A, DLD, DNMT3B,
DPPA4, DSC3, DSE, DSG3, DSP, DTNA, DUOX2, EFR3A, EGR2, EGR3, EHD3, EIF1AX, EIF3D, ELK3, EML3, ENC1, EPHA4, EPYC, ESRP1, ETV1, F3, FAM169A, FAM174B, FBL, FBN2,
FCGBP, FCMR, FKBP10, FKBP11, FOXG1, FRAT2, GABRA5, GALNT11, GAS7, GFPT2, GLG1, GNAS, GPM6B, GPNMB, GSPT2, GSTP1, GTPBP8, HBE1, HDHD5, HEATR1, HEXB, HMG20B, HOPX, HS3ST2, IFI16,
IFT27, IGFBP2, IL1RN, IL20RA, IMPA2, IMPDH2, IRF6, ISLR, ITM2A, KCNE4, KLHDC2, KLHL41, KLK10, KRT14, KRT17, KRT5, KRT6A, L1TD1, LAMC2, LDHB, LEFTY1, LTF, MACF1, MAGEA12, MAGEA3,
MAGEA6, MICAL2, MKRN1, MLXIP, MMP1, MMP16, MOCOS, MRTFB, MSLN, MTMR3, MXRA7, NDN, NDUFV1, NFKB2, NPL, NPTN, NRGN, NRN1, NTRK2, NUP85, OLFM4, OXR1, P2RX1, PAEP, PCCA,
PCDH9, PDLIM4, PELI2, PF4, PIK3C2B, PIP, PKP1, PLAU, PNMA8A, POSTN, PRAME, PRDX1, PRDX2, PRKAR1A, PRKD3, PSAT1, PTPRD, PTPRZ1, QPCT, RAB15, RAMP1, RBM34, REG1A, REG3A, RELB,
RGS13, RGS4, RPL36AL, S100A2, S100A8, SCGB2A2, SEMA5A, SERHL2, SERINC5, SERPINB2, SERPINB5, SERPINI1, SHC1, SIRT3, SLC17A7, SLC35A5, SLC7A5, SMAD1, SMC1A, SORD, SPARC, SPINK1, SPINK2, SPRR1B, SPRR3,
SRD5A1, SRPX2, SSBP1, STUB1, STXBP6, TBX3, TCF4, TCF7, TCFL5, TCN1, TFPI2, TGIF1, THY1, TIMM17B, TLR4, TMEM134, TMEM158, TMEM45A, TMPRSS4, TNFAIP6, TNFRSF10B, TP63, TPM2, TRAPPC6A, TRIM29,
TRIM32, TRPM4, TSPAN5, TSPAN6, TSPYL5, UBE2S, UBE3C, UGT2B17, UGT2B28, UQCRC2, USP18, VCAN, VLDLR, WIPI2, XPO7, XYLT1, ZCCHC24, ZNF365

Set: desmethyl-DASB
